Organism: Homo sapiens
Source: Enrichr library LINCS L1000 Chem Pert Consensus Sigs
Set type: genes differentially expressed after treatment with a drug or compound
Resource: https://maayanlab.cloud/sigcom-lincs/#/Download

Up-regulated or higher (248):
ENO2 SNRPB SEMA3C MAP7 CDK14 PAX5 CEACAM1 ITGB1 GPR18 QDPR FBXW2 PTTG1IP COL11A1 DHCR24 CAMSAP2 POSTN CSGALNACT1 CDC42EP3 ESRP1 CDH1 NFKBIE GALNT3 COL5A1 PFKP HSPA4
CAPG MMP3 ARNT2 IGFBP5 DEGS1 EIF4G1 TM4SF1 CXCL13 DPYSL3 CBR4 AZGP1 CD40 CYCS CTPS1 GLO1 VEGFA MEIS2 SINHCAF MMP1 NREP KANK1 PIK3CA UGT2B17 SPARC MCCC2
CORO1C FN1 SLC27A2 RNF128 CAMK2N1 GREM1 SERBP1 AUTS2 TPSB2 LOX CST4 ATP6V0E2 GPRC5A EPB41L4B PRSS8 PRPF4 SH3BGRL RHOBTB3 GOLM1 PLA2G4A IFRD2 MEST SCNN1A SCGB1D2 FOLR1
TGM2 CYBRD1 PDGFD MLPH MARCKSL1 CDC25B MSMO1 RRM2 APP ANXA2 TMEM158 CXCL10 GZMB XCL1 PPP3CA KRT18 CKS1B TBL1XR1 LGALS2 FHOD3 SHC1 IDO1 RPS5 FLNA PTGER4
YME1L1 PRKCI MAMLD1 RRAS2 PEG10 HSPG2 PBX3 TMPRSS3 GBP1 NVL ZNF395 GNMT BTG3 TPD52 PHLDA2 HK2 CELSR1 APBB2 PRR15L CXCL9 COL9A2 ENPP1 SLC27A3 HLTF PHLDA1
LUM COL8A1 CAST EHBP1 TFF1 SCGB2A2 L1CAM AURKB G3BP1 HACD1 CST5 FLNB ODC1 PTGS2 CD9 PIK3R3 DIAPH2 STC1 CXCL11 LPAR6 CTBP2 NLRP2 ID1 PSMD5 EPHB4
HNRNPA3 PEA15 TPSAB1 PLXNB2 TPM4 SVIL SDC4 UBE2C LRRC15 HMGN4 SCD BSPRY KCNN4 ZNF532 GINS1 MYCL NEBL RANBP1 RNF144A TBC1D9 CD86 PER3 RIN2 SNAI2 DNAJB6
MYBL1 EIF5A NXT1 CASP2 TTC3 SH3BP4 PIP SET NFATC4 ASPM HAT1 GCH1 CRYBG1 CPE TRA2B CNPY3 SOX9 COL1A2 CDK4 CLIC3 CD48 TRIB2 SLC9D1 STK39 KYNU
CTNND1 MIF LSS ARPC5 COL6A3 TLK2 PPP1R3C DKK3 S100A7 CPB1 INHBB TRIM14 IGF2BP3 HMGB2 SLC1A1 TGFB1 CNN3 NUSAP1 ZNF652 PON3 ATXN10 CCL5 PGAM1 OSBPL10 CD74
RALB NEDD9 DEK AIM2 CLEC5A SPTSSA FGFR2 PLXND1 SCUBE2 PCNA FZD5 CALD1 GPR65 NR4A2 CXADR MAPKAPK3 CCNB1 PKM ORC1 FKBP4 FAP NFE2L3 LGALS1

Down-regulated or lower (248):
ABCA8, ABCB1, ACADVL, ACSBG1, ADAMTS1, AKR1C1, AKR1C2, ALDH1A1, ALDH1A2, ALDH1A3, ANO1, AQP4, AQP9, ARG1, ARHGAP29, ARHGAP6, ASRGL1, ASS1, ATP1A2, BBOF1, BTBD3, C1R, C1S, C2CD2, C7,
CALML4, CCL18, CCL20, CD36, CDO1, CFH, CFP, CHL1, CIAO3, CLDN10, CLEC11A, CLEC3B, CLINT1, CLU, CNOT4, COBL, COX7A1, CPM, CRLF1, CTSE, CTSH, CXCL1, CXCL2, CXCL3, CXCL5,
CXCL6, CXCL8, CYBA, CYP27A1, CYP2E1, CYP3A5, DCLK1, DDX3Y, DEPP1, DKK1, DKK4, DLK1, DMD, DMXL2, DUSP11, ECHDC2, EDN3, EFHC2, EFNB2, EIF1AY, ELOVL2, EMP2, ENPP4, ERGIC3, F13A1,
FAR2, FBXO11, FBXW7, FCGRT, FGF9, FKBP11, FKBP1B, FLG, FLNC, GABRP, GATM, GDF10, GNAQ, GOLGA8A, GOLGA8H, GPER1, GPM6B, GREB1, GSTM5, GULP1, HECA, HERC1, HEY2, HMOX1, HOMER1,
HOPX, HOXC6, HS3ST1, HS3ST2, HSPA1A, HSPA2, HSPA8, IFI27, IL1R1, ISLR, ITM2A, KCND3, KCTD12, KDM5D, KHDRBS3, KLF2, KLK10, KRT1, LAMA2, LAMA3, LBP, LCN2, LDB2, LGALS3BP, LGI1,
LGR5, LHFPL6, LMO2, LRRC49, LY6D, LY6H, LYVE1, MAOA, MARCO, MAST4, MCOLN1, ME1, MEOX2, MFAP3L, MFHAS1, MGLL, MGP, MIA, MID1, MPDZ, MPPED2, MSLN, MSRB1, MSX1, NAV3,
NEFM, NFIB, NID1, NME5, NPY1R, NUP58, NUP85, PACRG, PDE1A, PEG3, PENK, PIR, PLAAT3, PLBD1, PLD3, PLP1, PLPPR4, PLTP, PLXNA2, PPARG, PRKCQ, PROM1, PSD3, PTP4A3, PTPRE,
PTPRN2, PTX3, QKI, RAB11A, RAMP1, RAPGEF2, RB1CC1, RBP1, RELB, RELN, RGS2, RGS4, RNASE1, RPGR, RPS4Y1, S100P, SASH1, SCRG1, SECISBP2L, SEL1L3, SERPINA1, SERPINB6, SERPING1, SFTPB, SH3GL3,
SLA, SLC25A14, SLC47A1, SLC4A4, SORBS3, SPINK1, SPINK2, SPON2, SPP1, SRPX2, SRSF5, SSBP2, STAB1, STK17A, SYNM, TAC1, TACSTD2, TBC1D15, TCF7, TCN1, TFPI, TLE4, TLR4, TM4SF4, TMEM100,
TMEM176A, TMEM176B, TMEM231, TMEM47, TMT1A, TNFAIP3, TPPP3, TSPAN5, TSPAN7, TSPAN8, TXNIP, UQCRC2, USP7, VAMP1, VWA5A, WASL, WDTC1, WIF1, ZBTB16, ZIC1, ZNF423, ZNF586, ZW10

Gene set: Tecastemizole
